Organism: Homo sapiens
Source: Enrichr library LINCS L1000 Chem Pert
Set type: genes differentially expressed after treatment with a drug or compound
Resource: https://clue.io/

Up-regulated or higher (10):
- RAB11FIP2 (RAB11 family interacting protein 2)
- SKIC2 (SKI2 subunit of superkiller complex)
- MSH6 (mutS homolog 6)
- KHDRBS3 (KH RNA binding domain containing, signal transduction associated 3)
- CAPRIN1 (cell cycle associated protein 1)
- PTK2B (protein tyrosine kinase 2 beta)
- KAT7 (lysine acetyltransferase 7)
- EAPP (E2F associated phosphoprotein)
- HUS1 (HUS1 checkpoint clamp component)
- PRY (PTPN13 like Y-linked)

Down-regulated or lower (15):
ABI2, AICDA, AMT, AMZ2, CLOCK, COPS8, CYLD, DAXX, DRD1, KCND3, KRT5, NPRL2, PLEKHH3, TMEM106C, ZNF586

Gene list: CPC014 HT29 6H-l2167-10.0
